CPC006 HCC515 24H-blebbistatin-40.0
Homo sapiens, Enrichr library LINCS L1000 Chem Pert

Set type: genes differentially expressed after treatment with a drug or compound
Resource: https://clue.io/

Up-regulated or higher (11):
WIPF2 DNAJA2 GPR161 FZD1 AMDHD2 EDNRB HDAC6 CA4 CYP2R1 PROS1 DSP

Down-regulated or lower (19):
- KAT7 (lysine acetyltransferase 7)
- DAXX (death domain associated protein)
- GPX7 (glutathione peroxidase 7)
- ALOX12B (arachidonate 12-lipoxygenase, 12R type)
- STAT5B (signal transducer and activator of transcription 5B)
- DUSP3 (dual specificity phosphatase 3)
- GUCY1A2 (guanylate cyclase 1 soluble subunit alpha 2)
- AKT1 (AKT serine/threonine kinase 1)
- COL10A1 (collagen type X alpha 1 chain)
- JPT2 (Jupiter microtubule associated homolog 2)
- ERG (ETS transcription factor ERG)
- CDKN2D (cyclin dependent kinase inhibitor 2D)
- ALOX12 (arachidonate 12-lipoxygenase, 12S type)
- ASB1 (ankyrin repeat and SOCS box containing 1)
- ATP6V1D (ATPase H+ transporting V1 subunit D)
- H2AC8 (H2A clustered histone 8)
- PUF60 (poly(U) binding splicing factor 60)
- TIMM17B (translocase of inner mitochondrial membrane 17B)
- PRY (PTPN13 like Y-linked)
